Organism: Homo sapiens
Source: Harmonizome dataset LINCS L1000 CMAP CRISPR Knockout Consensus Signatures
Set type: gene perturbation
Association: gene-gene associations by differential expression of gene A following perturbation of gene B
Measurement: gene expression by L1000 assay

Increased expression (249):
CSTA, S100A8, KRT6A, S100A2, CXCL8, KRT5, AQP3, S100A9, KRT13, SPRR3, KRT15, SPRR1B, CEACAM6, GPRC5A, GNAS, CXCL2, KRT14, ADM, MNAT1, GALNT14, IL1RN, CAST, MYO1B, DEFB1, TACSTD2,
CXCL1, SPRR2B, RGCC, DSG3, MPO, CAV2, BTG3, EIF5, IRS2, CRK, KRT6B, CYP4B1, DNAJB9, SERPINB2, CFD, MXI1, IFI27, DDIT3, NPL, RHCG, ANXA1, HEY1, GRB7, CLCA2, CSRP2,
CITED2, SLC31A2, HACD3, KRT17, PMAIP1, ECM1, AKAP12, RRAGD, ATF3, POPDC3, CDK14, ME2, THBS2, TP63, LINC00623, ZNF395, H2BC5, SERPINB5, TRAM1, STOM, ARNT2, MAP1LC3B, BBOX1, RAB32, KLHL24,
S100A14, GATM, COL11A1, KCNJ15, CDKN1A, SPRR1A, PRPF4, PKP1, ABHD4, EGR1, CEMIP, JAG1, CYP4F3, EGLN1, ZNF185, PLAU, SLC25A46, PTHLH, ARHGEF6, ISG20, DAXX, CALML3, KRT81, ROBO1, TPM4,
IFI16, LMCD1, STC2, LPAR6, SNAPC1, KLF9, C21orf91, GLUL, CEBPA, LYST, WDR26, LAMP3, ELANE, KDM5B, TIMP3, S100A10, MID1, THBD, DUSP10, MMP10, PPL, COL5A2, SHC1, AQP9, ERO1A,
MIR22HG, HECA, SERPINB4, PHLDA1, MAFB, DMAC2L, USP15, CXADR, TRIM16, CES1, CD55, NOX4, PGAP3, CANX, PDGFC, TRIM29, ITGA6, STC1, PTBP3, SERPINB3, IRF6, DAZAP2, SCEL, PITX1, NHERF1,
TGFA, TBXA2R, CASP2, SLC24A3, LYRM1, SET, FGF13, NMD3, SUSD4, NETO2, TSPAN31, MCAM, BAZ1A, ELL2, TNFAIP1, RHOB, CYB5R4, PTGES, S100A7, UBE2L6, INHBA, CD44, HSPA4, PIK3CD, ACOT9,
IL1A, ECHDC3, CYB5A, CHAC1, EFEMP1, SEMA3A, FRS2, SEMA3F, PTP4A1, FXYD3, DBT, DIPK1A, NIBAN1, BACH1, H2AC6, POU4F1, DIO1, HMOX1, TUFT1, ERP44, BHMT, IDI1, GPNMB, EIF2S3, B3GNT2,
ST6GAL1, CD36, UBFD1, SGK1, SLC38A2, UBASH3A, SLC6A15, EHD3, MCL1, SLC7A11, MS4A3, SVIL, DCBLD2, BID, GBP2, IGFBP2, CCL14, KCNJ8, MOCOS, MEF2A, SLC16A1, FOXC1, DSC2, PPP1R3C, KLHL21,
ARL2BP, RSL1D1, RARRES2, PALLD, HSPA6, WDR41, ALDH5A1, MAST4, TRIM22, TFAP2C, KCNS3, POSTN, ALDH3A1, TNC, CIAO3, RIN2, PRSS21, RNFT1, ABHD17B, ARK2N, CALD1, DNAJB1, UBE2B, PPP1R15A

Decreased expression (250):
DLK1, PEG3, SCG5, PLA2G2A, PTPRN2, LGR5, RUFY3, ATP8A1, SPINK1, TSPAN8, ACSL5, P4HTM, ICMT, SLC26A3, MFAP2, PROM1, CASP10, HEPH, CLDN3, PLBD1, SLC26A2, CD320, SLC4A4, ASRGL1, PDGFRA,
OGN, BIN1, APOD, HMG20B, MYBPC1, AOC1, ABCA8, SIRT3, GLS, GLB1L2, FCGBP, ALDH1A2, PTCH1, COLEC12, PRR7, GRIA2, COL6A2, NDP, EML3, NPY, NFASC, MMP7, ARPP19, KAZN, TLCD3A,
GREB1, RNASE1, TUBB4B, MBL2, CDKN2A, PRUNE2, AGR2, LPCAT1, LDOC1, IGFBP1, OLFM4, INSM1, SLIT2, KRT20, RTN1, EEF1A2, PRKAR2B, ATP5F1D, SOX17, IQGAP2, MGLL, FBLN5, AFP, MDK, PPP1R13B,
KIF2C, ZBTB20, RAB40B, CDKN2C, SMTN, MAP2K2, LEFTY1, FABP1, LMNB2, ATP1A2, PLP1, PGLS, DAPK1, TNNI2, PIN1, PDZRN3, ICAM2, MANSC1, CIT, DPYSL2, TOMM34, SFRP4, TFF3, FLNC, TUBB3,
MEG3, PCSK1N, TMEM109, SFRP1, NEFH, ELN, LOC283683, SI, GNB2, NAP1L3, CDCA4, CXCL14, OAZ1, MMP3, AMD1, MYO6, SELENOW, TGFBR3, HSD17B2, PTP4A2, LGALS13, EGR3, PRKCZ, ANXA5, QPRT,
GOLGA8H, THYN1, F3, PCP4, ENO1, EPHB2, ID1, DPP4, ELOVL1, LSP1, ABCC4, ACSM3, RPIA, NECTIN3, EMILIN1, TARP, RCAN2, ABCB1, TSEN2, KIF1A, PRKCA, SNAP25, FAM30A, ENC1, TPI1,
TUBG1, ITPR3, ID2, HELLS, NINJ2, CAND2, COL1A2, DHRS2, MATN2, PTGIS, PLPP2, NANOG, PNPLA6, COX8A, AMH, PLAGL1, APLP1, MXRA8, LGR4, STK25, MECOM, FUT8, TPBG, TMC5, MPRIP,
SDF4, CAMKK2, FANCL, ZNF518A, SAMSN1, NAP1L4, CTSZ, LAMP5, PRKDC, PTP4A3, HLA-DQA1, OGFOD3, CLCA1, ATP6V0A1, NARF, SLC5A6, GOLGA8A, COL9A2, LSM7, USP32P2, LGALS1, MYOT, ARID4A, ISOC1, SGMS1,
SPON1, VNN1, RAD21, ARHGAP22, UBE2S, NDUFS8, TECR, FGL2, GNA11, PDPK1, PPM1B, SRPX2, ENG, ARPC1B, MEF2C, CAMK1, TACC1, DDX11, THBS4, PYCR1, CRLF1, TMPRSS2, SPAG16, HPGD, PHLDA2,
FBLN1, ABCA2, SPRY2, HNRNPA3, PWP1, DEGS1, STMN2, MCUB, NCAPD3, APOA1, RPS6KA1, P4HB, EFNB2, TRIM37, ACADVL, MRPL12, GAS7, CDC20, DHRS11, TRPM4, SIDT2, PPARG, HAS2, BBLN, BST2

Gene list: PON1
paraoxonase 1. The enzyme encoded by this gene is an arylesterase that mainly hydrolyzes paroxon to produce p-nitrophenol. Paroxon is an organophosphorus anticholinesterase compound that is produced in vivo by oxidation of the insecticide parathion. Polymorphisms in this gene are a risk factor in coronary artery disease. The gene is found in a cluster of three related paraoxonase genes at 7q21.3. [provided by RefSeq, Oct 2008] (NCBI Entrez Gene Database, 5444)
Link: https://ncbi.nlm.nih.gov/gene/5444
